Gene set: LJP009 HA1E 24H-GSK-1059615-0.37
Species: Homo sapiens
Database: Enrichr library LINCS L1000 Chem Pert
Set type: genes differentially expressed after treatment with a drug or compound
Resource: https://clue.io/

Up-regulated or higher (36):
ASPN, IFRD2, CAMK2N1, AMIGO2, CHI3L1, IFI16, SOX4, SERPINA1, C2CD5, GNB5, COL10A1, IFI27, MARCKSL1, XIST, FRY, DPYD, CTSK, MFAP2, NID1, VNN1, CDKN2C, ZNF331, RTN1, TXNIP, EZR,
C1orf115, ANO1, VDAC1, HPGD, HOXA5, DMD, ITGBL1, ANP32B, PNKP, WDTC1, GALNT6

Down-regulated or lower (70):
- RND3 (Rho family GTPase 3)
- BNIP3 (BCL2 interacting protein 3)
- PFKP (phosphofructokinase, platelet)
- HIGD1A (HIG1 hypoxia inducible domain family member 1A)
- CXCL8 (C-X-C motif chemokine ligand 8)
- CXCL6 (C-X-C motif chemokine ligand 6)
- TFRC (transferrin receptor)
- CFD (complement factor D)
- AOC1 (amine oxidase copper containing 1)
- PRDX4 (peroxiredoxin 4)
- PSME2 (proteasome activator subunit 2)
- FGFR2 (fibroblast growth factor receptor 2)
- CXCL12 (C-X-C motif chemokine ligand 12)
- PNP (purine nucleoside phosphorylase)
- S100A9 (S100 calcium binding protein A9)
- MSMO1 (methylsterol monooxygenase 1)
- EPHA3 (EPH receptor A3)
- RPS4Y1 (ribosomal protein S4 Y-linked 1)
- FGF13 (fibroblast growth factor 13)
- PGM1 (phosphoglucomutase 1)
- DLK1 (delta like non-canonical Notch ligand 1)
- PGK1 (phosphoglycerate kinase 1)
- MATN2 (matrilin 2)
- BASP1 (brain abundant membrane attached signal protein 1)
- TNFAIP2 (TNF alpha induced protein 2)
- GADD45A (growth arrest and DNA damage inducible alpha)
- OLFM4 (olfactomedin 4)
- SFRP1 (secreted frizzled related protein 1)
- CCND2 (cyclin D2)
- HMGCS1 (3-hydroxy-3-methylglutaryl-CoA synthase 1)
- C7 (complement C7)
- ALOX5AP (arachidonate 5-lipoxygenase activating protein)
- LRIG1 (leucine rich repeats and immunoglobulin like domains 1)
- ADAMTS1 (ADAM metallopeptidase with thrombospondin type 1 motif 1)
- CYTL1 (cytokine like 1)
- KDM5D (lysine demethylase 5D)
- CCND1 (cyclin D1)
- DDX3Y (DEAD-box helicase 3 Y-linked)
- KRT4 (keratin 4)
- PGAM1 (phosphoglycerate mutase 1)
- OAT (ornithine aminotransferase)
- CD24 (CD24 molecule)
- KRT6A (keratin 6A)
- FAM107A (family with sequence similarity 107 member A)
- PCP4 (Purkinje cell protein 4)
- CAST (calpastatin)
- IGFBP3 (insulin like growth factor binding protein 3)
- JCHAIN (joining chain of multimeric IgA and IgM)
- EIF1AY (eukaryotic translation initiation factor 1A Y-linked)
- MAL (mal, T cell differentiation protein (MAL blood group))
- CEACAM7 (CEA cell adhesion molecule 7)
- STC1 (stanniocalcin 1)
- UCHL1 (ubiquitin C-terminal hydrolase L1)
- TCF21 (transcription factor 21)
- DHCR24 (24-dehydrocholesterol reductase)
- S100A8 (S100 calcium binding protein A8)
- CXCL1 (C-X-C motif chemokine ligand 1)
- PI3 (peptidase inhibitor 3)
- OPN3 (opsin 3)
- FAM162A (family with sequence similarity 162 member A)
- YWHAE (tyrosine 3-monooxygenase/tryptophan 5-monooxygenase activation protein epsilon)
- GPM6B (glycoprotein M6B)
- SLC2A5 (solute carrier family 2 member 5)
- TXNDC9 (thioredoxin domain containing 9)
- DEFB1 (defensin beta 1)
- PCDH9 (protocadherin 9)
- MFAP4 (microfibril associated protein 4)
- GPX3 (glutathione peroxidase 3)
- TNC (tenascin C)
- LTF (lactotransferrin)
